CPC013 VCAP 24H-BRD-K83336168-10.0
Homo sapiens, Enrichr library LINCS L1000 Chem Pert

Set type: genes differentially expressed after treatment with a drug or compound
Resource: https://clue.io/

Up-regulated or higher (41):
SNAPC3, PTPRF, CA4, CD4, COX7C, HACL2, NFIB, CAPN10, CCND2, DSN1, NR0B2, APMAP, RASA1, CCDC25, AASS, MLNR, WSB1, ASMTL, SLC29A1, NPR2, TFCP2, CYP3A43, SQLE, CDK17, ZNF10,
KCNJ12, C11orf71, ABCA4, NRAS, PRCP, NQO2, ATAD2, CCT8L2, CLCNKB, PLSCR2, DIPK2B, PMAIP1, NR0B1, NPM1, LSM14A, EGF

Down-regulated or lower (80):
EHBP1, SATB1, COG7, ABCA6, SORBS3, ABCG4, ZNF500, ART3, C2, ETS2, WASHC3, C2orf72, TMCO1, ARL4C, COX7A2L, PSMD2, KPNB1, RAI14, DDR1, PLPP3, CDC25B, DSG2, ENDOU, METRN, SFN,
APOC1, BCAT1, RLBP1, HSD17B12, CD84, FBXO11, ALDH6A1, CNOT4, AURKA, ASGR2, CAPN1, C1GALT1, ANXA2P2, ITGBL1, BNIP3L, ATG12, CACNB2, DACT1, PAFAH1B1, PLCB3, CAPG, GPR135, EIF1AX, NNT, SMNDC1,
CPNE1, ATF6, ANKRA2, ADO, ATRX, ETHE1, C2CD2, POU3F2, LINC00574, KAT6A, ABCA5, CCN2, MOG, APAF1, P2RY13, MAPKAPK2, WASHC5, DBR1, GPER1, LHCGR, GYS1, PIN1, QTMAN, CCDC85C, EWSR1,
NUP210, ANXA2P1, CST8, NGRN, MTERF3
